Organism: Homo sapiens
Source: Harmonizome dataset CMAP Signatures of Differentially Expressed Genes for Small Molecules
Set type: small molecule perturbation
Association: gene-small molecule associations by differential expression of gene following small molecule perturbation
Measurement: gene expression by microarray

Increased expression (97):
- ABCG4 (ATP binding cassette subfamily G member 4)
- ACKR5 (atypical chemokine receptor 5)
- AHSP (alpha hemoglobin stabilizing protein)
- AIPL1 (AIP like 1 HSP90 co-chaperone)
- AKAP12 (A-kinase anchoring protein 12)
- ANGPTL4 (angiopoietin like 4)
- AQP9 (aquaporin 9)
- ASIC2 (acid sensing ion channel subunit 2)
- BLTP1 (bridge-like lipid transfer protein family member 1)
- BMP2 (bone morphogenetic protein 2)
- BTF3P11 (basic transcription factor 3 pseudogene 11)
- CACNA2D1 (calcium voltage-gated channel auxiliary subunit alpha2delta 1)
- CACNB1 (calcium voltage-gated channel auxiliary subunit beta 1)
- CALHM2 (calcium homeostasis modulator family member 2)
- CAMK2B (calcium/calmodulin dependent protein kinase II beta)
- CD58 (CD58 molecule)
- CD82 (CD82 molecule)
- CD84 (CD84 molecule)
- CDK5R2 (cyclin dependent kinase 5 regulatory subunit 2)
- CEACAM3 (CEA cell adhesion molecule 3)
- CHRNA6 (cholinergic receptor nicotinic alpha 6 subunit)
- CIC (capicua transcriptional repressor)
- COPZ2 (coat protein complex I subunit zeta 2)
- CXCR6 (C-X-C motif chemokine receptor 6)
- CYP2A6 (cytochrome P450 family 2 subfamily A member 6)
- DMBT1 (deleted in malignant brain tumors 1)
- DOHH (deoxyhypusine hydroxylase)
- DUSP1 (dual specificity phosphatase 1)
- EGR1 (early growth response 1)
- F13A1 (coagulation factor XIII A chain)
- FBXO40 (F-box protein 40)
- FBXW10B (F-box and WD repeat domain containing 10B)
- FGA (fibrinogen alpha chain)
- FGFR3 (fibroblast growth factor receptor 3)
- FLJ42627 (uncharacterized LOC645644)
- GRIK5 (glutamate ionotropic receptor kainate type subunit 5)
- GRIP2 (glutamate receptor interacting protein 2)
- GSTA3 (glutathione S-transferase alpha 3)
- HDAC6 (histone deacetylase 6)
- HLA-DRB4 (major histocompatibility complex, class II, DR beta 4)
- HSPA6 (heat shock protein family A (Hsp70) member 6)
- ID2B (inhibitor of DNA binding 2B (pseudogene))
- IL20RA (interleukin 20 receptor subunit alpha)
- IL6R (interleukin 6 receptor)
- INKA2 (inka box actin regulator 2)
- KCNAB1 (potassium voltage-gated channel subfamily A regulatory beta subunit 1)
- KCTD14 (potassium channel tetramerization domain containing 14)
- KDM8 (lysine demethylase 8 (putative))
- KIAA0319L (KIAA0319 like)
- KRT6A (keratin 6A)
- LIPE (lipase E, hormone sensitive type)
- LRRN3 (leucine rich repeat neuronal 3)
- MCF2L (MCF.2 cell line derived transforming sequence like)
- MPZ (myelin protein zero)
- MT1X (metallothionein 1X)
- MYH15 (myosin heavy chain 15)
- MYL4 (myosin light chain 4)
- MYO9B (myosin IXB)
- N4BP1 (NEDD4 binding protein 1)
- NAV2 (neuron navigator 2)
- NDOR1 (NADPH dependent diflavin oxidoreductase 1)
- NEURL1 (neuralized E3 ubiquitin protein ligase 1)
- NFKBIB (NFKB inhibitor beta)
- NME5 (NME/NM23 family member 5)
- NNMT (nicotinamide N-methyltransferase)
- NOTCH4 (notch receptor 4)
- NSD3 (nuclear receptor binding SET domain protein 3)
- OR7C1 (olfactory receptor family 7 subfamily C member 1)
- PCSK6 (proprotein convertase subtilisin/kexin type 6)
- PDPN (podoplanin)
- PER1 (period circadian regulator 1)
- PLA2G3 (phospholipase A2 group III)
- PPBP (pro-platelet basic protein)
- PRAF2 (PRA1 domain family member 2)
- PTGES (prostaglandin E synthase)
- RNF121 (ring finger protein 121)
- RRP12 (ribosomal RNA processing 12 homolog)
- SCNN1A (sodium channel epithelial 1 subunit alpha)
- SFI1 (SFI1 centrin binding protein)
- SLC16A3 (solute carrier family 16 member 3)
- SLC17A7 (solute carrier family 17 member 7)
- SLC24A2 (solute carrier family 24 member 2)
- SLC7A8 (solute carrier family 7 member 8)
- SPAG8 (sperm associated antigen 8)
- SSX3 (SSX family member 3)
- STARD8 (StAR related lipid transfer domain containing 8)
- TBXAS1 (thromboxane A synthase 1)
- TGM4 (transglutaminase 4)
- TNFRSF13B (TNF receptor superfamily member 13B)
- TNFSF4 (TNF superfamily member 4)
- TNS1 (tensin 1)
- TREM1 (triggering receptor expressed on myeloid cells 1)
- TUBA8 (tubulin alpha 8)
- WNT2 (Wnt family member 2)
- WT1 (WT1 transcription factor)
- ZBTB7A (zinc finger and BTB domain containing 7A)
- ZFHX2 (zinc finger homeobox 2)

Decreased expression (99):
- SAYSD1 (SAYSVFN motif domain containing 1)
- HDAC11 (histone deacetylase 11)
- KCNS1 (potassium voltage-gated channel modifier subfamily S member 1)
- TRPV6 (transient receptor potential cation channel subfamily V member 6)
- POMT2 (protein O-mannosyltransferase 2)
- CCT6B (chaperonin containing TCP1 subunit 6B)
- GJA8 (gap junction protein alpha 8)
- PTHLH (parathyroid hormone like hormone)
- TUBA3C (tubulin alpha 3c)
- IL22 (interleukin 22)
- GPR39 (G protein-coupled receptor 39)
- GCNT2 (glucosaminyl (N-acetyl) transferase 2 (I blood group))
- NPFFR1 (neuropeptide FF receptor 1)
- RHBDD3 (rhomboid domain containing 3)
- TNFRSF14 (TNF receptor superfamily member 14)
- CENPO (centromere protein O)
- GPR176 (G protein-coupled receptor 176)
- CA5BP1 (carbonic anhydrase 5B pseudogene 1)
- B3GNT2 (UDP-GlcNAc:betaGal beta-1,3-N-acetylglucosaminyltransferase 2)
- INO80D (INO80 complex subunit D)
- SLN (sarcolipin)
- LTBP2 (latent transforming growth factor beta binding protein 2)
- FER (FER tyrosine kinase)
- CES3 (carboxylesterase 3)
- SEMA3A (semaphorin 3A)
- ATAD5 (ATPase family AAA domain containing 5)
- MMP3 (matrix metallopeptidase 3)
- SYT17 (synaptotagmin 17)
- WDR33 (WD repeat domain 33)
- C1QTNF3 (C1q and TNF related 3)
- GPR19 (G protein-coupled receptor 19)
- SATB1 (SATB homeobox 1)
- KDM7A (lysine demethylase 7A)
- NIPAL2 (NIPA like domain containing 2)
- GBX2 (gastrulation brain homeobox 2)
- SYCE1L (synaptonemal complex central element protein 1 like)
- LMTK2 (lemur tail kinase 2)
- NFKBIL1 (NFKB inhibitor like 1)
- CDHR2 (cadherin related family member 2)
- DSCAM (DS cell adhesion molecule)
- ZNF219 (zinc finger protein 219)
- TH (tyrosine hydroxylase)
- FZD8 (frizzled class receptor 8)
- CA9 (carbonic anhydrase 9)
- KLHL25 (kelch like family member 25)
- SYTL2 (synaptotagmin like 2)
- ADGRL2 (adhesion G protein-coupled receptor L2)
- H2AJ (H2A.J histone)
- ENTPD7 (ectonucleoside triphosphate diphosphohydrolase 7)
- ARL14 (ARF like GTPase 14)
- CD70 (CD70 molecule)
- LOC100127972
- SPACA9 (sperm acrosome associated 9)
- GBP2 (guanylate binding protein 2)
- FUZ (fuzzy planar cell polarity protein)
- MOB3B (MOB kinase activator 3B)
- LYL1 (LYL1 basic helix-loop-helix family member)
- GNG7 (G protein subunit gamma 7)
- GRPR (gastrin releasing peptide receptor)
- MCOLN1 (mucolipin TRP cation channel 1)
- IFNA17 (interferon alpha 17)
- MAN2C1 (mannosidase alpha class 2C member 1)
- CLUHP3 (CLUH pseudogene 3)
- AGMAT (agmatinase (putative))
- KCNB1 (potassium voltage-gated channel subfamily B member 1)
- SMO (smoothened, frizzled class receptor)
- PLEKHM2 (pleckstrin homology and RUN domain containing M2)
- ARC (activity regulated cytoskeleton associated protein)
- CINP (cyclin dependent kinase 2 interacting protein)
- CDK6 (cyclin dependent kinase 6)
- ZNF428 (zinc finger protein 428)
- GNL3LP1 (G protein nucleolar 3 like pseudogene 1)
- BCL2A1 (BCL2 related protein A1)
- ABHD17B (abhydrolase domain containing 17B, depalmitoylase)
- AURKC (aurora kinase C)
- FGL1 (fibrinogen like 1)
- HDAC9 (histone deacetylase 9)
- MPDU1 (mannose-P-dolichol utilization defect 1)
- AMDHD2 (amidohydrolase domain containing 2)
- TAGLN3 (transgelin 3)
- KIF13B (kinesin family member 13B)
- RHBDF2 (rhomboid 5 homolog 2)
- EFNA3 (ephrin A3)
- IL1B (interleukin 1 beta)
- CADPS2 (calcium dependent secretion activator 2)
- DNAJA4 (DnaJ heat shock protein family (Hsp40) member A4)
- LAX1 (lymphocyte transmembrane adaptor 1)
- CPZ (carboxypeptidase Z)
- RELB (RELB proto-oncogene, NF-kB subunit)
- MBTPS2 (membrane bound transcription factor peptidase, site 2)
- DRC4 (dynein regulatory complex subunit 4)
- CABYR (calcium binding tyrosine phosphorylation regulated)
- HROB (homologous recombination factor with OB-fold)
- TNFSF15 (TNF superfamily member 15)
- ARID3B (AT-rich interaction domain 3B)
- PLAU (plasminogen activator, urokinase)
- HERC3 (HECT and RLD domain containing E3 ubiquitin protein ligase 3)
- DNAH7 (dynein axonemal heavy chain 7)
- FBXL7 (F-box and leucine rich repeat protein 7)

Set: halcinonide-3680
